BRD-K44227013_ponatinib_HT29_24_h_1.11_um
Homo sapiens, Harmonizome dataset LINCS L1000 CMAP Signatures of Differentially Expressed Genes for Small Molecules

Set type: small molecule perturbation
Association: gene-small molecule associations by differential expression of gene following small molecule perturbation
Measurement: gene expression by L1000 assay

Increased expression (45):
- 1060P11.3
- ANK3 (ankyrin 3)
- APLP2 (amyloid beta precursor like protein 2)
- ASS1 (argininosuccinate synthase 1)
- CAPN3 (calpain 3)
- CCNG1 (cyclin G1)
- CDH1 (cadherin 1)
- COL1A1 (collagen type I alpha 1 chain)
- CPS1 (carbamoyl-phosphate synthase 1)
- CRISP3 (cysteine rich secretory protein 3)
- DCN (decorin)
- DDX17 (DEAD-box helicase 17)
- DEPTOR (DEP domain containing MTOR interacting protein)
- EPCAM (epithelial cell adhesion molecule)
- ERBB2 (erb-b2 receptor tyrosine kinase 2)
- GALNT3 (polypeptide N-acetylgalactosaminyltransferase 3)
- GALNT6 (polypeptide N-acetylgalactosaminyltransferase 6)
- GLRX (glutaredoxin)
- LCN2 (lipocalin 2)
- LYZ (lysozyme)
- MAGED1 (MAGE family member D1)
- MFAP5 (microfibril associated protein 5)
- MUC5B (mucin 5B, oligomeric mucus/gel-forming)
- NUPR1 (nuclear protein 1, transcriptional regulator)
- OAT (ornithine aminotransferase)
- PBLD (phenazine biosynthesis like protein domain containing)
- PCK2 (phosphoenolpyruvate carboxykinase 2, mitochondrial)
- PHGDH (phosphoglycerate dehydrogenase)
- PSAT1 (phosphoserine aminotransferase 1)
- RARRES1 (retinoic acid receptor responder 1)
- RNASE1 (ribonuclease A family member 1, pancreatic)
- RPS11 (ribosomal protein S11)
- S100A14 (S100 calcium binding protein A14)
- SELENBP1 (selenium binding protein 1)
- SELENOP (selenoprotein P)
- SGK1 (serum/glucocorticoid regulated kinase 1)
- SLC2A10 (solute carrier family 2 member 10)
- SLC39A14 (solute carrier family 39 member 14)
- SLC44A4 (solute carrier family 44 member 4)
- SORL1 (sortilin related receptor 1)
- SOX4 (SRY-box transcription factor 4)
- TCEAL4 (transcription elongation factor A like 4)
- TFF3 (trefoil factor 3)
- TSPAN8 (tetraspanin 8)
- UCP2 (uncoupling protein 2)

Decreased expression (33):
PSIP1, PHLDA2, AREG, KCTD12, PRKAG2, HPGD, CAV1, ODC1, RPIA, IER3, PHLDA1, GPRC5A, POSTN, CA2, LPL, FABP5, EFEMP1, SERPING1, ANXA1, SORBS1, KCTD5, FOSL1, TMEM158, FHL1, TFPI2,
PODXL, PPP1R1A, ID1, PLEKHM1, ALDH1A3, BAG3, CAV2, GEM
